Meloxicam_HepG2/C3A
Homo sapiens, Harmonizome dataset Tahoe Therapeutics Tahoe 100M Perturbation Atlas

Meloxicam perturbation in HepG2/C3A cell line (Tahoe Therapeutics)

Set type: drug perturbation
Association: gene-drug perturbation associations by differential expression of gene following drug perturbation
Measurement: gene expression by RNA-seq

Increased expression (100):
- APOB (apolipoprotein B)
- IGFBP1 (insulin like growth factor binding protein 1)
- ITGA2 (integrin subunit alpha 2)
- DSPP (dentin sialophosphoprotein)
- GPAM (glycerol-3-phosphate acyltransferase, mitochondrial)
- ERRFI1 (ERBB receptor feedback inhibitor 1)
- LRMDA (leucine rich melanocyte differentiation associated)
- SERPINA3 (serpin family A member 3)
- CCL20 (C-C motif chemokine ligand 20)
- SORL1 (sortilin related receptor 1)
- DNAH17 (dynein axonemal heavy chain 17)
- CFB (complement factor B)
- SLC6A14 (solute carrier family 6 member 14)
- ITGA1 (integrin subunit alpha 1)
- SPTBN1 (spectrin beta, non-erythrocytic 1)
- NKD1 (NKD inhibitor of Wnt signaling pathway 1)
- MYH9 (myosin heavy chain 9)
- MAML2 (mastermind like transcriptional coactivator 2)
- ARHGAP9 (Rho GTPase activating protein 9)
- C3 (complement C3)
- SERPINE1 (serpin family E member 1)
- PLEC (plectin)
- APLP2 (amyloid beta precursor like protein 2)
- MCL1 (MCL1 apoptosis regulator, BCL2 family member)
- GPC6 (glypican 6)
- FOXP1 (forkhead box P1)
- SNTB1 (syntrophin beta 1)
- SOD2 (superoxide dismutase 2)
- HSP90AB1 (heat shock protein 90 alpha family class B member 1)
- EIF2AK2 (eukaryotic translation initiation factor 2 alpha kinase 2)
- UBASH3B (ubiquitin associated and SH3 domain containing B)
- PEG3 (paternally expressed 3)
- OSMR (oncostatin M receptor)
- TMEM181 (transmembrane protein 181)
- LCOR (ligand dependent nuclear receptor corepressor)
- TNS3 (tensin 3)
- ABCA1 (ATP binding cassette subfamily A member 1)
- SKI (SKI proto-oncogene)
- TF (transferrin)
- NPAS2 (neuronal PAS domain protein 2)
- SH3PXD2A (SH3 and PX domains 2A)
- RELL1 (RELT like 1)
- NCOA7 (nuclear receptor coactivator 7)
- DHRS2 (dehydrogenase/reductase 2)
- HS2ST1 (heparan sulfate 2-O-sulfotransferase 1)
- OAF (out at first homolog)
- ASAP2 (ArfGAP with SH3 domain, ankyrin repeat and PH domain 2)
- SDC4 (syndecan 4)
- RERE (arginine-glutamic acid dipeptide repeats)
- TCIM (transcriptional and immune response regulator)
- TM4SF1 (transmembrane 4 L six family member 1)
- PPARD (peroxisome proliferator activated receptor delta)
- HIF1A (hypoxia inducible factor 1 subunit alpha)
- MAP4K4 (mitogen-activated protein kinase kinase kinase kinase 4)
- DNAH5 (dynein axonemal heavy chain 5)
- ITGB1 (integrin subunit beta 1)
- ABTB3 (ankyrin repeat and BTB domain containing 3)
- SEPTIN9 (septin 9)
- SMAD3 (SMAD family member 3)
- PITPNC1 (phosphatidylinositol transfer protein cytoplasmic 1)
- RNF213 (ring finger protein 213)
- IMMP2L (inner mitochondrial membrane peptidase subunit 2)
- OSBPL10 (oxysterol binding protein like 10)
- PDE4D (phosphodiesterase 4D)
- ARHGEF18 (Rho/Rac guanine nucleotide exchange factor 18)
- EXT1 (exostosin glycosyltransferase 1)
- DHRS3 (dehydrogenase/reductase 3)
- TNFSF14 (TNF superfamily member 14)
- IGF1R (insulin like growth factor 1 receptor)
- SYN3 (synapsin III)
- PLAC8 (placenta associated 8)
- DDX5 (DEAD-box helicase 5)
- FILIP1L (filamin A interacting protein 1 like)
- CTSB (cathepsin B)
- SLC35F5 (solute carrier family 35 member F5)
- RIGI (RNA sensor RIG-I)
- SLC23A1 (solute carrier family 23 member 1)
- TOMM20 (translocase of outer mitochondrial membrane 20)
- ITGB5 (integrin subunit beta 5)
- EGR1 (early growth response 1)
- HNRNPA2B1 (heterogeneous nuclear ribonucleoprotein A2/B1)
- SOX9 (SRY-box transcription factor 9)
- GCC2 (GRIP and coiled-coil domain containing 2)
- CPE (carboxypeptidase E)
- TGFBI (transforming growth factor beta induced)
- MBNL3 (muscleblind like splicing regulator 3)
- EML4 (EMAP like 4)
- PTPN12 (protein tyrosine phosphatase non-receptor type 12)
- IL4R (interleukin 4 receptor)
- AKAP9 (A-kinase anchoring protein 9)
- LRBA (LPS responsive beige-like anchor protein)
- PARP14 (poly(ADP-ribose) polymerase family member 14)
- FGL1 (fibrinogen like 1)
- PLXDC2 (plexin domain containing 2)
- ARL5A (ARF like GTPase 5A)
- PRKCSH (PRKCSH beta subunit of glucosidase II)
- PTPRF (protein tyrosine phosphatase receptor type F)
- HDAC4 (histone deacetylase 4)
- SAMD4A (sterile alpha motif domain containing 4A)
- RPL3 (ribosomal protein L3)

Decreased expression (100):
IGF2, MT2A, SERPINA1, PLOD2, GAPDH, HMGA1, FTL, DTNA, NDRG1, ERO1A, APOA2, GBE1, TMSB10, HSP90B1, RPS6, FHIP1A, GOLGA4, FBF1, RPL11, RPL34, RBPJ, KDM3A, RPL35A, INSIG2, FNDC3B,
HSPA5, RPL19, TPT1, PDLIM5, ACSL4, EPAS1, PLIN2, IGF2BP2, ESYT2, RPS24, RPS8, CAMTA1, WDR45B, BHLHE40, RBM39, HELZ, DLC1, RPS25, TIMP1, ENO1, FMNL2, POLR2A, WSB1, NPR2, RPS27A,
RPL37A, NAP1L1, RPS3, TOP1, RPLP2, RPL28, NEDD4L, VEGFA, GRK3, BRD4, RPS17, RPLP1, ARFGEF3, RAB6A, WAC, MAP3K2, WWC2, RPL23, MAP4K3, SLC41A2, SIK3, STAU1, SEC62, SEC31A, TBC1D22A,
RYBP, AGAP1, RACK1, MARCKS, RPS21, MED13L, PSME4, RPL12, SMAP1, BBX, PPP1R13B, RPL8, SPATS2L, P4HB, APOA1, TNRC6B, ANKRD12, KMT2E, AUH, QKI, EPS8, NFIA, RPS29, HIVEP2, VCL
